# COX10

Organism: Homo sapiens
Source: CM4AI KOLF21J CRISPRi Gene Perturbation Atlas, Harmonizome

Up-regulated genes (318):
ACADL, ACKR2, ACKR4, ACTG2, ADAM12, ADAM8, ADPRH, ALDH3B1, AMN, ANKRD2, ANKRD44, APOA1, APOL3, ARAP2, ARGLU1, ARSH, ASPH, ATP2B2, AUNIP, B3GALT1, B3GALT2, B3GNT4, BASP1, BGN, BHLHA9,
BHLHE41, C12orf60, C13orf46, C19orf73, C1orf174, C1QL4, C1QTNF7, C20orf202, C22orf39, C9orf50, CALCA, CARMIL2, CBR3, CCDC9B, CCER2, CCN2, CCR9, CD96, CDC20B, CDKN2D, CEBPA, CENPN, CFAP157, CHIA, CHP2,
CLDN22, CLEC19A, CLRN2, COX7B2, CPA6, CREB3, CSDC2, CSRNP1, CSRP3, CTXND1, CUEDC2, CXCL2, CXorf38, CYBC1, DAND5, DCAF4L1, DCLK2, DIAPH2, DIP2C, DLX4, DMRTC1B, DNAJC5G, DPF3, DPH6, DRICH1,
DUSP29, ECM1, EDARADD, EFNA2, ELMO3, ELOVL2, EMILIN1, ENTPD2, EOLA1, ERAS, ERVW-1, EXTL1, EYA4, F5, FABP12, FAM110D, FAM178B, FAM186B, FAM43B, FGF20, FGF4, FUT2, GAL, GCNT3, GCOM1,
GDPD3, GJA4, GJA5, GJA9, GJB3, GLRA1, GLT1D1, GLUD1, GNAZ, GOLGA6L7, GPR21, GPR37L1, GPR87, GRB10, GRIN3B, GRK7, GRXCR2, GYPB, H4C12, HHATL, HLA-DPA1, HSPA1L, HTRA1, HYAL3, IL11,
IL22RA1, INSC, IQSEC2, IRX3, ITGA8, ITIH2, KCNA2, KCNAB1, KCNH3, KCNJ13, KCNJ8, KCNMB3, KIAA0513, KIF3B, KL, KLK4, KXD1, LGALS13, LRAT, LRRC8E, LSS, LTB, LTB4R2, LY6G5C, MAB21L1,
MADD, MAGEE1, MAGIX, MAP3K6, MAP3K7CL, MAP6D1, MAPK15, MDK, MDN1, MEIG1, MEPE, MGLL, MIA, MINDY3, MLF2, MLH3, MPIG6B, MPZL3, MS4A4A, MSMP, MSS51, MUC5B, MXRA5, MYL5, MYO16,
MYOT, NBPF10, NDUFS8, NEK1, NELL1, NEU4, NGB, NIBAN3, NIM1K, NISCH, NKX3-1, NME5, NOL3, NPIPA7, NPIPB7, NR1I2, NR1I3, NRROS, NRSN1, NTSR2, NWD1, OASL, OCM, OIT3, OLFML1,
OLIG1, ONECUT1, OR10A3, OR14A16, OR52A5, OR56A4, OVOL1, OXT, PABPC4L, PARVG, PBOV1, PCDHA6, PCDHGA11, PCDHGA4, PCDHGB1, PCDHGB7, PCK2, PF4V1, PFKFB3, PGR, PKHD1L1, PLEK2, PLP2, POU3F1, PPEF1,
PRKAR2A, PRR19, PRSS33, PTPRF, RACK1, RAMACL, RBM44, RDH10, RECQL5, REP15, RGSL1, RNF125, RNF32, RRM1, RSPH9, RTBDN, RTL5, RUMY2, RUNDC3B, SAMD11, SAMD13, SAMD4A, SCARB2, SCARF1, SEPTIN12,
SERPINE1, SFRP5, SHISA3, SKOR2, SLC22A11, SLC22A8, SLC25A35, SLC34A2, SLC39A13, SLC5A11, SLC5A7, SLC6A1, SMCO2, SNX7, SNX9, SORBS2, SOSTDC1, SP100, SRGAP2C, SSU72, STOX2, STX11, SYCP1, TAC1, TAFA1,
TAMALIN, TBATA, TBPL2, TBXA2R, TDP2, TEKT5, TENM2, TEX46, TFE3, TFPI, THSD8, TIMP3, TINCR, TM4SF1, TMED1, TMEM100, TMEM135, TMEM179, TMEM215, TNFRSF11B, TNMD, TPH1, TRIM56, TRIOBP, TSLP,
TTBK1, TUBA4B, TUBA8, TXLNB, UBXN11, UMODL1, VCAN, WFDC1, WFDC10A, WIF1, WIPF1, XKRX, ZAP70, ZNF385C, ZNF487, ZNF569, ZNF804A, ZSCAN5B
